# MRPL18

Organism: Homo sapiens
Source: CM4AI KOLF21J CRISPRi Gene Perturbation Atlas, Harmonizome

Up-regulated genes (462):
SLC36A4, PKNOX1, MOB1A, PAM16, NDUFB9, METTL4, HNRNPA3, COX7A2L, TMSB15A, NDUFA12, SMARCB1, WDR36, LRRC41, ZNF532, FAM177A1, MND1, PICALM, BSDC1, TAF8, MACF1, SAMTOR, CHCHD3, SPTBN2, POLR2D, XKR6,
CEP68, DDX19B, TBC1D22A, WWTR1, MYEF2, COA3, FGFR1, NASP, PTPN14, MOSPD2, LPCAT4, KIF4A, LPCAT1, ZMYM2, RNGTT, RAB5A, MAST4, ADCY9, PPIA, KCNMB3, RPS11, CSTB, CHLSN, SEPTIN3, ORC3,
ARAP1, VRK1, SS18L1, ABHD5, BDP1, PRMT5, AGAP1, MRPS7, ALDH18A1, XPC, LUC7L2, RPL19, SLC20A1, BAIAP2L1, TCF7L2, RWDD1, NELFA, RAB11A, RPL39L, CERS5, DPPA4, CRABP1, TCEA2, NHSL1, BMPR1A,
INPP5D, DERA, GLMP, LSM10, CDH11, UBE2N, TM9SF3, ITM2B, THADA, TRRAP, TUBG1, AKIRIN1, FLNA, CDK5RAP2, MDH2, SNRPC, ANAPC4, RPS15, IARS1, CCNJL, RMDN1, CMC1, PTEN, ATP6V0C, ZNF215,
GMDS, BBS9, KPNA3, TMEM185A, CELSR1, CTNNA1, DHX34, CLIP2, RPL18A, GPD2, KALRN, TRA2B, NUSAP1, FZD6, KIAA0319L, RAB34, EXT1, ABCA5, FKBP5, BMS1, SUMO2, FAM13B, SF1, FKRP, TLN1,
TVP23C, PCCA, ADK, KIF21B, BRD1, ELL2, CTR9, MAN2A1, TM9SF2, SF3B5, MIB1, NDUFS2, RFC2, EP300, PA2G4, HACL1, FAM120B, SUGP2, RAPGEF5, TMEM41B, ZNHIT6, C19orf53, POLR2F, CTDP1, MTRF1L,
PRPF6, DENND10, ACAT2, RPS16, TRIM71, SUCLA2, RYR3, UQCC3, STARD4, CHD9, RPS6KA2, CNOT12, YEATS2, PRORP, PABPC1, EPB41L4B, PRPF39, MIPOL1, ZNF677, THRAP3, HYOU1, PANK3, NSD1, H2AC20, SAE1,
HMGA1, MOB3B, SORBS3, DBN1, LASP1, RRP1, NIFK, SINHCAF, SPRED2, GNGT1, USP15, RAPGEF6, DGCR2, DIDO1, ELF1, PTPRK, NBPF19, PPM1A, PMPCB, FCGRT, CLPTM1, NTN4, PCDHB2, ADCY3, SUGT1,
INSIG1, AMZ2, PPME1, PLCXD1, PPP1R21, CELF5, TMCC1, KNSTRN, RPS2, STK4, CTDSP2, INCENP, RPE, PPP2R5C, USP31, PDXK, CACNB2, GALNT1, MYO5A, UTP6, RAP1A, TRIM44, UXS1, INPP5F, SEPTIN9,
MTR, TAGLN, GUF1, PRAG1, DST, PHKB, KIAA0825, NR2C2, NCOR2, FKBP4, TUNAR, FSD1, H1-3, EEF1A1, PLAA, SRSF1, USP37, NIP7, ACACB, PDS5B, RPS4X, MRPL39, MAST1, EIF2B1, THSD7A,
DYNC2I1, ANKRD6, ZNF518A, MTHFR, JARID2, ZNF207, SLC35E3, PSAP, TMSB10, TIA1, P3H2, SMG5, LPP, DLGAP1, TMEM168, SPRY4, CALD1, NCBP1, TUBA1B, MRPS10, DLD, GABRB3, GRIN2D, FN1, TMED2,
LDLRAD3, H4C3, RASAL2, EXOC4, POLR1G, ELOVL6, MT1X, FRS2, TNNI3K, DDB1, DMAC2, POLD1, TAF15, POLR2A, GNPDA1, AGAP6, NCAM2, ASPH, RFTN1, RPL12, NFKBIB, POLR2E, LRGUK, MRPL18, GLB1L3,
CFAP20, SLF1, HNRNPUL2, RFC4, CLCN5, USP54, FKBP8, SPACA6, MRPL13, MYSM1, DTNA, PPP6C, KCMF1, DHCR24, WDR11, MTG2, PFKFB3, POLQ, MRPL33, PARP1, CTDSPL2, SEC22C, LINGO2, TCF3, SIRAL1,
CHAF1A, VASH2, SNRPN, DNPEP, KIZ, RNF121, FBXO46, STX16, RAB6A, NUP205, GABPA, ITSN1, ARHGEF18, RPA2, TCOF1, ACTB, SNRNP70, RPL3, NFE2L3, TIMM23B, PCNA, CRMP1, PRRC2C, RHNO1, ZYX,
ROMO1, PHACTR4, TTL, STARD7, SRPRA, HDGFL2, TMEM50A, ICA1, RPS14, BRMS1, PSPC1, PUM2, LHFPL4, NT5C3B, SESN2, ARPC1A, FOXN3, ADAMTS20, EZH2, CFAP68, NUDC, CALCOCO1, POLE3, KHDC1, TCEAL3,
PSMD4, UPF3B, SPIRE2, SLC49A4, TXNDC5, BABAM1, RNF220, LYRM1, BMP2K, MAGI3, SERBP1, KDM6A, SRPK1, METTL2B, TTBK2, NDUFAB1, ZSCAN2, BRI3, ACTG1, MRPS27, WIPF2, TLCD4, CHSY1, NPM1, MZT2B,
FEM1B, IGF2BP1, NT5DC1, RNF168, AMOTL2, MSANTD2, PLCH1, PLCXD3, LMNB2, TLE5, TACC2, WASF2, NCAPD3, CAMK2D, GALNT6, COPRS, ALKBH2, ARMCX4, HS6ST1, SLC2A1, TRIP4, TUSC2, VPS13B, RSRC1, PI4KA,
DGKB, CGGBP1, TBC1D19, FAM204A, NSUN2, RYR2, APTX, AKR1B1, DDAH1, ZBED11, H1-2, BAX, RPP21, APBB2, RPS17, GAREM1, SLF2, NKAIN3, CHFR, LYRM2, SDAD1, DOCK3, HDLBP, AIF1L, TSLIG1,
ARRB2, VCP, SLC25A13, NAT10, IAPP, MPHOSPH9, CSTF3, CHN2, ZCCHC17, SRD5A1, VCAN, POLR3K
